klf9 17379758 jejunum lof mouse gpl339 gds2703
Mus musculus, Enrichr library TF-LOF Expression from GEO

Study: GDS2703
Set type: genes differentially expressed after knockdown, knockout, mutation or overexpression of the named gene
Resource: http://www.ncbi.nlm.nih.gov/geo/

Up-regulated or higher (164):
Aar2, Abcb6, Acaa2, Acads, Adat2, Afg3l1, AK016576, Aldh1b1, Aldh8a1, Aldoa, Alkbh4, Amhr2, Anapc5, Anapc7, Angptl8, Ankrd54, Atad3a, Babam1, BF658725, Bola2, Cbr3, Ccdc24, Ccnd2, Ccnq, Cdk2ap2,
Chst11, Clec3b, Cnn3, Colgalt1, Cox7a2l, Cxxc5, Ddb1, Ddx24, Dgkz, Dguok, Diaph1, Dipk1b, Dner, Dohh, Egln3, Elavl4, Elob, Emc10, Exoc7, Faf1, Fxyd6, Galk1, Gdap1l1, Gm20362, Gnb2,
Gpr85, Grhpr, H2-T22, H4c2, Hars2, Hk1, Hopx, Hsd11b1, Igfbp4, Ivd, Kifc2, Krt34, Lmna, Lmo1, LOC100503055, Man2c1, Med16, Mela, Metap1, Mfsd6l, Morf4l1, Mrpl13, Mrpl37, Mrpl38, Mrpl4,
Mrpl44, Mrps15, Msln, Myg1, Naa10, Ncbp2as2, Ndufb7, Ndufs7, Nfic, Nomo1, Npepps, Ntn1, Nudt1, Nup62, P2rx5, Pcolce, Pdlim1, Pfkl, Pgap4, Pgd, Pgm2, Phpt1, Plin2, Plpp2, Pofut1,
Poldip2, Poldip3, Ppfia4, Ppp2r1a, Ppp3cb, Ppp5c, Ppt2, Prpsap1, Psmb10, Psmb4, Ptges2, Ptpa, Puf60, Pygl, Rab15, Rab6b, Ranbp17, Rccd1, Rce1, Reep5, Rgs8, Rnf25, Rpl36, Sdad1, Selenbp1,
Selenom, Serpinb3b, Sf3b2, Skp2, Slc12a9, Slc25a39, Slc25a4, Slc4a2, Slit3, Snap47, Snapc2, Spg7, Srf, Srrm4, Srsf9, Suds3, Syngr2, Tada3, Tex261, Tinagl1, Tmco4, Tmem11, Trappc6a, Trdn, Trim28,
Trmt1, Tspan17, Tspo, Tubb2a, Txn2, Ubqln4, Unc13a, Usf2, Vat1, Vcf1, Wdr62, Ykt6, Zkscan6, Zpbp

Down-regulated or lower (192):
1426061_X_AT, 1600014C10Rik, Abcc8, Akr1e1, Aktip, Ankib1, Apaf1, Aplnr, Arhgap29, Arhgap45, Tat, Atg12, Atp6ap2, Atrx, Atxn2, AV084904, B3galt5, BB288269, BF163170, BG066925, Bhmt2, Blzf1, C77137, Cbs, Ccng1,
Ccnl1, Cd38, Cdc42, Cdc50a, Cdk12, Cdk14, Cdkn1b, Ceacam1, Cebpg, Cfi, Chn2, Clca1, Clca2, Clcn7, Clec4e, Clec4f, Clec4n, Cltc, Cntnap2, Cntrl, Cpsf4l, Crat, Cryba1, Cxadr, Cyp26a1,
Daglb, Dctn4, Ddx46, Defb13, Dgkq, Dhx36, Dleu2, Dmtf1, Dnajc10, Dynlt3, E430024C06RIK, Efcab14, Ehd2, Etl4, Fam107b, Fbxo36, Fgf3, Foxf2, Gdpd1, Gla, Gm14434, Golm1, Havcr2, Hes5, Cpd,
Hsp90b1, Ifi209, Ifna9, Igkv1-135, Igsf5, Inpp5d, Jade1, Kcna7, Kdm5a, Kdm7a, Kif3b, Kitl, Klf7, Krt81, Ksr1, Laptm5, Lcn2, Ldlrad4, Lime1, Lmbr1, Lrba, Maf1, Magi3, Malat1, Gck,
Mtmr2, Myo1b, Nectin3, Nell2, Net1, Nfkbiz, Nr3c1, Nsa2, Nupr1, Pafah1b1, Pdia3, Pds5a, Pdxdc1, Pi15, Pla2g5, Plagl1, Ppargc1a, Ppp4r3b, Ppt1, Ptk6, Ptpn22, Pum2, Rab2a, Rad51d, Rdh16,
Repin1, Resf1, Rnasel, Rnf115, Rnf13, Rp2, Rpl7, Rrbp1, Rtl8b, Sbf2, Sdcbp, Sec14l1, Secisbp2l, Sectm1b, Senp2, Sertad2, Sh3bgrl, Slc12a2, Slc13a3, Slc26a3, Slc40a1, Slc5a8, Slco2a1, Smap1, Smarcd2,
Snx18, Socs3, Sp1, Sp3, Sp4, Sptlc2, Stap1, Stom, Supt16, Tax1bp1, Tbc1d8, Tbl1xr1, Tdp2, Tet1, Thoc2, Tifa, Tle4, Tm9sf2, Tmem167, Tnrc6a, Traf3ip2, Trappc13, Ube4a, Ublcp1, Usp34,
Usp43, Usp9x, Vamp4, Washc4, Wdr33, Xbp1, Xpo5, Ywhaz, Zbtb8os, Zfp276, Zfp36l1, Zfp445, Zfp64, Zfp706, Zic5, Zkscan3, Znrf2
